Organism: Rattus norvegicus
Source: Enrichr library DrugMatrix
Set type: genes differentially expressed in rat or human cells and tissues after a compound
Resource: https://ntp.niehs.nih.gov/drugmatrix/

Up-regulated or higher (285):
Rmnd5a, Upb1, Kgd4, Papss1, Pyroxd2, Slc40a1, Ppfibp1, Gstp1, Sat2, Anp32a, Fkbp5, Acaa1b, Babam2, Dusp3, Kmt2b, Sf3b2, Tmed10, Tbc1d14, Nptxr, Bcap31, Cyp4a8, Dnaaf9, Nme2, Chd1l, Clpx,
Zfp644, Krt7, Fads1, Rbbp6, Mrpl17, Ivns1abp, Mesd, Cul3, Fat1, Tmem252, Cpeb4, Mgp, Pnrc1, Rps17, Rere, Cox18, Cxxc5, Atp6ap2, Acox1, Ndufb5, Rhoa, Btbd2, Cyb5a, Glyatl2, Slc4a4,
Myh9, Nedd4, Olig1, Src, Ermp1, Mmp2, Gdi2, Clk4, Crat, Kiaa1191, Pbld1, Cops6, Snx3, Ephx2, Rps15, Ctdsp1, Marchf6, Unc5a, Wwc2, Akr7a3, Gars1, Rps3a, Golga4, HIAT1, Popdc2,
Irak1, Cdk11bl1, Cltc, Usp5, Copa, Haao, Mrpl16, Dctn5, Mrps5, Tmed9, Wsb2, Gstt3, Hrg, Fbxw11, Hadh, Lypla2, Akt2, Maf1, Trim28, Glul, Nr2f6, Ldha, Gldc, Banf1, Araf,
Ptpn23, Odc1, Osgin1, Cd74, Top1, Nr0b2, Sorbs1, Inmt, Immt, Abca2, Stradb, Atp5mc3, Fmnl3, Sypl1, Ctsh, Hand1, Ergic1, Ndel1, Chst10, Fxyd2, Rufy1, Cnpy3, Cux1-ps1, Oplah, Clp1,
Selenop, Tpt1, Pnpla2, Etnk1, Ugdh, Mif, Tsen34, Prkar2a, Triobp, Cubn, Kcna2, Usp7, Cs, Pcbp1, Rhbdf1, Arid2, Kdelr1, Ndufb8, Zc3h7b, Ptdss1, Ciapin1, Thnsl2, Plac8, Sec31a, Plbd2,
Arl6ip5, Zfand6, Cds1, Idh3g, Slc17a5, Adora3, RGD1561117, Tspan3, Cyp2e1, Pgk1, Slc6a18, Nat8f3, Rbbp7, Gclc, G3bp2, Mpnd, Glb1, Rhoc, Rps11, Ehhadh, Gatm, Dhtkd1, Ldhb, Ube2j2, Agxt2,
Retsat, Larp4b, Prkra, Pck1, Rfk, Eps8, Vegfa, Vdac3, Pmvk, Uap1l1, Pacc1, Park7, Kcnt1, Slc6a13, Pan3, Acaa2, Mrps12, Hipk1, Coa5, Micos10, Hmgn1, L3hypdh, Ghdc, Ubr5, Cpt1a,
Tmem256, Wbp2, Mgat3, Zfc3h1, Txnip, C13h1orf115, Tacr1, Dram2, Septin4, Mpc1, Hcfc1r1, Wdr83os, C1qbp, Slc25a25, Rps8, Ndufa5, Nlgn2, Tubb4b, Slc30a9, Vdac2, Hmga2, Pccb, Anp32e, Uhrf2, Pabir1,
Pecr, Selenof, Vps51, Glmp, Rap1gap, Tubb5, Slc6a8, Uqcrc2, Ptgr2, Agpat1, Clcn1, Tnfsf13, Esd, Tmem147, Prodh1, Ankrd13c, Rnf10, Perp, Lrp2, Tns1, Nipsnap1, Maf, Dazap1, Zbtb7a, Ptcd3,
Grn, Ubl3, Med25, Cisd1, Glyr1, Nedd4l, Gstm1, Gsta3, Mrpl10, Mapk8ip1, Hspa8, Uba2, Tpcn1, Pcsk7, Clic4, Sptbn1, Ak4, Zmat2, Dnpep, Kank1, Xylb, Aldh6a1, Stard7, Mtarc2, Pah, Dapk1,
Msrb1, Palm2akap2, Hnrnpm, G6pc1, Acsm2, Mrps35, Ltbp4, Pygo2, Tmt1a

Down-regulated or lower (315):
Atp1b1, Rdh16, Hbs1l, Tff3, Emc3, Pitpnb, Acadm, Fth1, Slc25a4, Fbp1, Rbp1, Tbc1d10a, Prdx2, Bzw1, Clta, Bkgd, Atp5f1d, Nid2, Ctsd, Txn1, Pklr, Ces1c, Tnfsf12, Prss8, Sod1,
Hmgb1, Egf, Dcxr, Washc3, Scnm1, Rpl6, Me1, Pmpca, Tpm4, Fmc1, Sar1b, Dus1l, Rpsa, Tmem50a, Pdia3, Selenow, Gbe1, Adipor2, Mgat4b, Dnaja2, Swi5, Hpcal1, Higd2a, Arf5, Alb,
Mgst1, Snw1, Epcam, Gfm1, Psmd6, Id4, Cstb, Fahd1, Dio1, Pebp1, Sdcbp, Atp5pb, Mmp14, Alas2, F3, Grhpr, Acta2, Folr1, Dst, Bckdhb, Plpp3, Nit1, Tln2, Snn, Ldhal1,
Gpm6a, Hadhb, Cox19, Akr1b1, Lamtor1, Echs1, Phb2, Cops9, Tmem14c, Kmt5c, H1f0, Mrpl18, Apoe, Iah1, Anpep, Spp2, Sdhd, Atp5f1c, Ppp1r18, Ncbp1, Timm10, Slc7a9, Lamp2, Slc35b3, Gamt,
Nit2, Lgals3bp, Slc38a2, Fkbp1a, Ezr, Dgkg, Zfp354a, Cbs, Jup, Bola1, Nlrp6, Rack1, Rab11a, Cycs, Tprg1l, Atp6v1c1, Slc22a2, Ndufv2, Copb2, Raly, Thada, Rrp7a, Dmgdh, Eif5, Lhpp,
Cdo1, LOC690109, Dpp7, Pts, Atp5mc1, Ibsp, Rin2, Bri3, Calml4, RGD1564906, Ube2b, Trappc2, Nedd8, Tmed7, Lactb2, Armc10, Fam111a, Cd63, Med1, Fahd2a, Dpp4, Suclg1, Cfl1, Ndufa10l1, Rida,
Akr1a1, Hao2, Ran, Stmn1, Dcn, Gclm, LOC494529, Apcs, Spp1, Mcee, Fbxo9, Serp1, Slc25a30, Ybx1, Etf1, Cpd, Prlr, Ldhd, Atp5mc2, Cdc50a, Igfbp5, Snx6, Flna, Anxa1, Cmbl,
Ltap1, Ssr2, Tyrobp, Hnmt, Cotl1, Zfp36l1, Eif2s1, Srgn, Gpx3, Smad5, Cryab, Zeb1, Rpl32, Pgam1, Hprt1, C1h11orf58, Anxa5, Gng13, Selenoh, Cela1, Mrps7, Proc, Ethe1, Atp5po, Ranbp1,
Ggh, Lamp1, Lcp1, Rpl39, Amacr, Ak3, Khk, Nfe2l2, S100a4, Rpl23, Vkorc1, Cib1, Atp6v1a, Igfbp3, LOC100910973, Uqcrh, Dao, Prph, Dek, Cx3cl1, Psma1, Anapc5, Ppp2cb, Calm2, Slc25a10,
Samm50, Adss2, Aspa, Atp1b3, Manf, Umod, Tmem223, Tspan1, Dusp7, RT1-Da, Faap24, Lage3, Acss2, Shb, Aadat, Sumo3, Calm3, Ppp1cc, Ino80c, Snx5, Slco1a1, Tgm2, Sae1, Cnn3, Rraga,
Wdr1, Csad, Dync1li2, Col4a5, Cox14, Hspa5, Bsg, Col6a1, Sparc, Slc2a5, Plau, Id2, Cwc27, Degs1, Ppfia4, Tnc, LOC103690178, Rps6, Trir, Hsbp1, Decr1, Sec11a, Pth2r, Rps20, Slc7a12,
Bpnt1, Itm2c, Ybx3, Cryz, Tbce, Bpgm, Gucy1b2, Sertad1, Cox5a, Rnaset2, Bcas2, Cox7b, Hspa4, Pnrc2, Fmo3, Cd48, Psmb3, Lrpap1, Use1, Cavin3, Dstn, Vapb, Nsa2, Rab29, Sult1c2a,
Grpel1, Cxcl12, Plpbp, Nap1l1, Pgrmc1, Fos, Tagln, Aqp7, Cndp1, Nudt16l1, Gpr21, Comt, Pole4, Lyz2, Nrep

Gene set: 4-Nitrotoluene-750 mg/kg in CMC-Rat-Kidney-1d
